Organism: Homo sapiens
Source: ChEA3 benchmark signatures
Content: genes that go down after a single transcription factor is knocked out, knocked down or overexpressed (GEO study)

Genes (347):
SLC25A21, RPL5, TPT1, ATP2A2, SRSF2, SUPT16H, RBM3, FKBP1A, MLLT6, CTSH, HNRNPM, AIDA, RPS7, NDUFB4, EI24, MT-ND6, RPS27A, PAICS, PPP2R1A, CHD4, YBX1, ATP2B1, RPS24, BCLAF1, HNRNPA3,
FADS2, MMP16, RPS3, TTC3, RPL37A, STIP1, SERBP1, MTRNR2L8, ENDOD1, RPS2P5, CCNI, EEF1B2, RPL10A, TXNRD1, ATP5F1B, SKP1, BLTP2, RPL23, HNRNPDL, RBBP4, XRCC6, ILF3, SMN2, HSP90AB1, GASK1B,
DDC, TOP1, YWHAG, PRKD1, MATR3, RAD23B, APEH, BLOC1S6, LAMA4, SHMT2, H3-3A, BARD1, GALNT2, UQCRB, PGAM4, MT-ATP6, RPL19, SYNCRIP, SRSF1, SFPQ, SNRPB, BZW1, HMGN1, UBA1, HSP90AA1,
PCBP2, EWSR1, HMGCS2, HNRNPA0, BPNT2, TMPO, SLC30A4, GOT2, RPS4X, XRCC5, HNRNPU, RPL26, IPO7, ADAMTS1, NUCKS1, TCP1, S100A9, IGF2R, DAG1, EIF1AX, NCAM2, RPL22L1, UGT2B15, ALDOA, NIPSNAP3A,
POLR2B, NFIX, ACTB, LARP1, RSL24D1, MTRNR2L12, CKB, MT-ND4, PFKP, TAF15, ST13, NAP1L1, PPA2, HNRNPA1, ATIC, RPL6, GULP1, SSB, ATP6V1A, GDI2, DCAF7, TAF7, PA2G4, CTBP2, BSG,
DSP, RPL27, GATA2, EEF1G, SRRT, PRKACB, RAB7A, CCT7, PRKDC, VTA1, RPL12, CCT3, RPL7, CCDC85C, TRIM28, RPL39, FKBP4, DHX9, EIF4A1, DHCR24, PABPC1, RNASE1, MORF4L1, SLC22A5, YWHAE,
MT-ND5, NACA, SELENBP1, CBX3, RPS23, ACTG1, HNRNPL, RPL23AP42, PHGDH, EEF1A1, MAOA, UGT2B17, C1QBP, SF3B1, BCHE, RGL2, DDIT4, IARS2, PFN1, BTN3A3, HSPA4, MT-ND3, LRBA, IPO5, RPL36AL,
FADS1, ATXN10, UBB, CAND1, PSMD2, HMGB1, AHCY, MAGT1, XRN2, DDX5, TFRC, MTHFD1, HSP90B1, CCT4, RPS15A, MARCKSL1, SACK1H, TMEM123, JPT1, DDX21, GTF2I, ENO1, SRSF6, EEF1A2, XPO1,
GAPDH, RPL14, SMARCA4, EID1, EIF5, DBN1, NUMA1, RPS8, HSPA8, ATP5F1A, TXNIP, FTH1, CCT2, BNIP3, EIF3E, CIRBP, SEC23A, TPI1, MME, TBCD, EIF4G1, DEK, MT-ATP8, EEF2, POLD2,
MRFAP1, KLKB1, RPL3, NOMO3, HNRNPA2B1, EIF6, MANEA, EIF3C, EIF5A, BNIP3L, HNRNPH1, ANK3, RPL9P8, PLCB4, NPM1, RPS17, UHMK1, SLC4A2, CANX, FLNA, HNRNPD, MYC, CLTC, CPNE3, FLNB,
PAK2, MTRNR2L1, PPIA, VDAC1, DHX15, PAFAH1B2, SLC25A3, ADD3, RPLP0, ACKR3, RDX, SET, RACK1, RPL17, SND1, NAA50, SSRP1, MCM4, ADGRG6, MT-ND1, MIA3, USP54, GRB10, PLS3, CAPRIN1,
RPL30, RPL7A, MT-ND2, SFXN1, RPSA, MT-CO2, HDAC2, FOLH1, NUP210, MT-CYB, RPN2, ERGIC1, SOX4, PGK1, RPS2, EIF4H, DLD, YWHAQ, SOD1, CCT5, ACLY, PRPF19, NUCLEOLIN, RPS14, MT-ND4L,
PKM, CENPF, RPS18, HECTD1, PTMA, TM9SF3, RPL8, LDHA, EIF4G2, RAB10, HOXB13, RDH11, RPL22, KTN1, RPL13A, MT-CO3, FUS, IMPDH2, U2AF2, CALD1, CSDE1, RPS5, CFL1, RPS3A, RPL41,
LDHB, HOOK2, ITPK1, MT-CO1, RPL4, STEAP1, ANP32E, STEAP2, EIF4B, DHFR, TM7SF2, RPS6, CCT6A, MTATP6P1, SQSTM1, KIF5B, IARS1, RPL23A, CERS6, HSPD1, FBXL17, HNRNPK

Experiment: CTCF SIRNA LNCAP HUMAN GSE63487 RNASEQ DOWN
